CPC006 A673 6H-isoliquiritigenin-10.0
Homo sapiens, Enrichr library LINCS L1000 Chem Pert

Set type: genes differentially expressed after treatment with a drug or compound
Resource: https://clue.io/

Up-regulated or higher (85):
- SPPL2B (signal peptide peptidase like 2B)
- SOS2 (SOS Ras/Rho guanine nucleotide exchange factor 2)
- TP53BP2 (tumor protein p53 binding protein 2)
- SERPINB13 (serpin family B member 13)
- B3GALT1 (beta-1,3-galactosyltransferase 1)
- SIKE1 (suppressor of IKBKE 1)
- CRY2 (cryptochrome circadian regulator 2)
- ECEL1 (endothelin converting enzyme like 1)
- PLXDC1 (plexin domain containing 1)
- PLP1 (proteolipid protein 1)
- ZNF586 (zinc finger protein 586)
- DNMT1 (DNA methyltransferase 1)
- SPN (sialophorin)
- IGHM (immunoglobulin heavy constant mu)
- SLC3A2 (solute carrier family 3 member 2)
- POLR3F (RNA polymerase III subunit F)
- NPRL3 (NPR3 like, GATOR1 complex subunit)
- SLC38A7 (solute carrier family 38 member 7)
- ZXDB (zinc finger X-linked duplicated B)
- RNASEH2A (ribonuclease H2 subunit A)
- ABCA1 (ATP binding cassette subfamily A member 1)
- ACIN1 (apoptotic chromatin condensation inducer 1)
- RFPL2 (ret finger protein like 2)
- FKBP1A (FKBP prolyl isomerase 1A)
- HSP90B1 (heat shock protein 90 beta family member 1)
- SPINK2 (serine peptidase inhibitor Kazal type 2)
- SQLE (squalene epoxidase)
- PTPN12 (protein tyrosine phosphatase non-receptor type 12)
- SOD2 (superoxide dismutase 2)
- PLS3 (plastin 3)
- RNF34 (ring finger protein 34)
- SGCB (sarcoglycan beta)
- RPL31 (ribosomal protein L31)
- DMPK (DM1 protein kinase)
- PPP1R14B (protein phosphatase 1 regulatory inhibitor subunit 14B)
- C5 (complement C5)
- CAPZB (capping actin protein of muscle Z-line subunit beta)
- CLEC16A (C-type lectin domain containing 16A)
- NUP93 (nucleoporin 93)
- RPL18 (ribosomal protein L18)
- SYNGR3 (synaptogyrin 3)
- PWP1 (PWP1 homolog, endonuclein)
- ASMTL (acetylserotonin O-methyltransferase like)
- CFAP68 (cilia and flagella associated protein 68)
- TMEM258 (transmembrane protein 258)
- UTP14A (UTP14A small subunit processome component)
- SSTR3 (somatostatin receptor 3)
- RFX1 (regulatory factor X1)
- SLC38A6 (solute carrier family 38 member 6)
- COQ8A (coenzyme Q8A)
- MBNL2 (muscleblind like splicing regulator 2)
- EML4 (EMAP like 4)
- AASS (aminoadipate-semialdehyde synthase)
- ALDOB (aldolase, fructose-bisphosphate B)
- OLFML2B (olfactomedin like 2B)
- ADAM17 (ADAM metallopeptidase domain 17)
- AMT (aminomethyltransferase)
- ERLIN1 (ER lipid raft associated 1)
- DEFB1 (defensin beta 1)
- PXMP2 (peroxisomal membrane protein 2)
- PLXNA1 (plexin A1)
- KIF2C (kinesin family member 2C)
- BUB1 (BUB1 mitotic checkpoint serine/threonine kinase)
- SLC22A1 (solute carrier family 22 member 1)
- SOX11 (SRY-box transcription factor 11)
- HSPH1 (heat shock protein family H (Hsp110) member 1)
- COIL (coilin)
- EPOR (erythropoietin receptor)
- CDHR1 (cadherin related family member 1)
- POP5 (POP5 ribonuclease P/MRP subunit)
- SRGN (serglycin)
- ADH5 (alcohol dehydrogenase 5 (class III), chi polypeptide)
- ERC2 (ELKS/RAB6-interacting/CAST family member 2)
- AMZ2 (archaelysin family metallopeptidase 2)
- GALNT1 (polypeptide N-acetylgalactosaminyltransferase 1)
- MELK (maternal embryonic leucine zipper kinase)
- PKP3 (plakophilin 3)
- PTK2B (protein tyrosine kinase 2 beta)
- SLC30A10 (solute carrier family 30 member 10)
- TBC1D9B (TBC1 domain family member 9B)
- PLXNB1 (plexin B1)
- SNAPC3 (small nuclear RNA activating complex polypeptide 3)
- SRC (SRC proto-oncogene, non-receptor tyrosine kinase)
- PODXL (podocalyxin like)
- DICER1 (dicer 1, ribonuclease III)

Down-regulated or lower (36):
AHNAK, APMAP, ASAP2, BRD3OS, CARMIL1, CBFA2T2, CCHCR1, CDC14B, CDC16, CDK1, CEP164, CHRD, COL4A3, CTTN, DIPK2B, DRAP1, EML3, ENPP1, FASTKD5, FFAR2, GID8, GM2A, HLA-DRA, HUNK, KAT2B,
KLHL26, KRAS, MARS1, NRG1, NRIP1, OTUB1, PPP1R17, PSMB10, TM4SF1, TMEM230, VIPAS39
